Organism: Homo sapiens
Source: BioGRID ORCS
Library: Human Improved Genome-wide Knockout CRISPR Library (CRISPRn, knockout, Cas9)
Format: Pool, negative selection
Genes scored: 18009
Analysis: MaGeCK
Hit criterion: Score.2 (FDR) < 0.2
Study: Tzelepis K (2016), PMID 27760321

Hits (1730):
PPP1R8, BRF1, MOCS3, ARFRP1, TUBD1, ARPC4, NDUFS7, PSMB5, URM1, FAU, CPSF1, RPL13, SARS2, SNAPC2, WDR18, RPL13A, CSTF3, NDUFA2, RRS1, DDX54, TPI1, PARS2, POLE, NELFCD, WDR74,
RPS19, GMPPB, TBL3, ALG2, MARS1, NAT10, SNUPN, ADAT3, PUF60, FNTB, DNM2, POLD1, PTPMT1, ECSIT, PWP2, PFDN5, CTU2, RUVBL2, SNRPD3, ARHGAP1, MCM3, EIF4A3, RPL18, SDHC, PSMG4,
LSM11, PPAN, ATP6V0C, HSD17B10, MTG2, PSMA7, ELP1, TINF2, TWNK, OIP5, YRDC, SRSF1, TBCD, GINS4, CCND1, SIN3A, CKAP5, BUD23, ELOB, POLR2L, EIF3B, MCM2, PSMC4, VARS1, AP2S1,
DHPS, PSMB4, VPS28, NELFB, RPAIN, INTS9, HYPK, ILF3, BUB3, CENPP, YPEL5, CIAO2B, AURKB, NAA50, SF3B5, SNU13, RPL36, NDUFA13, PRPF8, RPL10A, RACK1, CYB5B, PSMD2, NOC4L, DKC1,
MCM7, TSR2, POLR2A, ARMC7, SNRNP25, DPAGT1, EPRS1, SNRPD1, WDR77, CRCP, H2AC14, PPP4C, HDAC3, PDCD2, SNRNP35, CENPM, CHMP2A, DDX47, PGK1, ATP6V1A, CDC45, RRM1, WDHD1, HNRNPU, RPL23,
ELP3, PKMYT1, NIP7, CCT3, SF3B6, KIF18B, CDC16, TONSL, BANF1, RPP25L, NCBP2, ARL2, SNRPD2, ANAPC10, EEF1G, STX5, UTP23, BCL2L1, EXOC5, ATP5F1A, SEC61A1, OXSM, SNRNP70, UBE2I, COPS5,
SMC1A, ZPR1, DHDDS, SUPT6H, COG1, YKT6, EEF2, RPA2, NGRN, MRPL53, HAUS1, CTCF, RAD51, NFS1, HAUS5, UXT, SYS1, RPP38, PPP2CA, TUFM, RPL27, TSR1, MSTO1, SYMPK, EIF1AX,
MRPL32, NUDCD3, DTL, PGS1, FARS2, MCM5, LSM4, MRPL47, NDUFB7, PMVK, ERCC3, SARS1, NOP16, LUC7L3, LRR1, MRPL21, KIF23, TUBG1, TIMM13, MRPL41, CDC27, UBA52, ACO2, PRPF38B, SAMM50,
CPSF2, DOHH, MAX, RAD51C, HNRNPK, MRPL57, SMU1, GPHRA, HMGCR, INTS11, TUBA1B, YARS2, UTP6, DDX5, PXN, BIRC5, EIF3J, TELO2, RBBP4, LSM10, ARHGEF7, STX4, SART3, NCAPG2, EXOSC2,
PRPF31, SSBP1, INO80, NR2C2AP, NDUFS2, OSGEP, SCD, IK, NHP2, CDIPT, SPOUT1, EIF5, HYOU1, EIF3I, XRCC3, HNRNPL, GEMIN5, PSMB7, COX4I1, PCID2, PSMB1, RPS8, U2AF1, GPX4, DDX59,
RPP21, TRNT1, SRFBP1, COA7, MBNL1, SCO2, SPCS3, ACTR10, PPA1, RBM14, GTPBP4, RRP7A, PRMT1, PRMT5, TOP3A, COPB1, MFAP1, MARS2, RPS11, RNGTT, CCT8, RMP24, NVL, NRF1, TRAPPC3,
POLR3H, TUT1, CPSF4, IBA57, IARS1, RRP12, TUBGCP2, GTF3C5, POLR2C, UTP20, NUCLEOLIN, KAT8, RPL8, SF1, RPL15, THG1L, NUP88, CNOT3, RAB6A, CPSF3, ABCF1, LARS2, CENPW, RPL11, DMAP1,
ARIH1, PNO1, NOP56, POLE4, GPN1, SYNCRIP, BUB1, NDUFA3, WDR70, PSMB3, SSRP1, MTOR, POLD2, RPL14, BCS1L, UNC50, PRPF19, RPLP1, EIF2S3, ELP6, SPDL1, ATP5F1B, VPS52, EIF5A, NARS1,
WDR33, SKP1, RPA3, RPL18A, PFDN6, POLRMT, DENND4C, RPS9, CCNK, NASP, RABGGTA, PSMC6, CINP, WDR55, SUPT5H, BRF2, IMP3, EMC7, MAD2L1, GRWD1, SMC5, RAN, FBL, MED30, SACM1L,
VMA22, PLK1, ELAVL1, DDX56, VCP, GNB1L, SLC4A7, RPS20, GINS1, SDE2, RPS16, RBMX, PSMA4, EAPP, DNAJC9, HJURP, YJU2, SRBD1, LOC7795, DARS2, NSL1, HSPA9, NHLRC2, NIFK, AP2M1,
INTS6, PHB1, RPP14, MED20, HARS1, EXOC8, LSM7, MRPL52, EIF3A, EMC4, CMPK1, SRSF11, GABPB1, ALG13, RPL19, RPAP1, MAD2L1BP, MVK, HCFC1, CDK1, MCM4, WDR43, TXNL4A, LSM6, HAUS4,
KLF16, RABIF, RPS13, ADSL, FAM50A, PRIM1, SBDS, TRMT112, TMEM258, RNF25, POMP, RABGGTB, DDX23, EFL1, GUK1, AGFG1, MTIF2, TFB2M, SEC13, ATP5MF, UBTF, CLTC, ZNHIT2, PAM16, MRPL34,
CEBPZ, VRK1, POT1, TOE1, PSMC3, RTEL1, MRTO4, TFB1M, EIF2B2, HSCB, PSMB2, POLR3C, SOD1, LIPT2, CHCHD4, MTREX, CFAP20, DNLZ, RAC1, PSMD12, ERCC6L, SOD2, HAUS2, MVD, PAK1IP1,
RPL27A, MRPL51, SKIC8, TUBGCP4, RAE1, PRELID3B, MTMR9, PPWD1, H2BC9, MLST8, ATP6V1B2, PRPF38A, ELOF1, EIF3F, CTPS1, DDX55, TICRR, POLR3A, DNMT1, SPNS1, SAE1, PLK4, MAPRE1, DYNC1I2, USP39,
CLP1, TAF6, RTN4IP1, GTF2A2, NDUFB10, NOP9, COX6B1, PRELID1, CDK4, IPO9, RPS7, RBM22, DDX51, ATMIN, QRSL1, MDN1, ACTR1A, TBCB, CRNKL1, SLC11A2, PPIL2, PDPK1, PGGT1B, SAP18, DDX20,
MRPL23, PMF1, CLASRP, TSLIG1, MED27, NUDT21, POLR2H, EIF1AD, NOL6, MRPL28, ERCC2, GFM2, DDB1, ISCA2, LONP1, LIMS1, CENPO, SRSF2, GTF3C4, MRPL24, RPS6, POLE3, PNPT1, NOPCHAP1, COQ4,
TEN1, WDR75, HEMK2, NCAPH, MYC, GGPS1, TP53RK, CSTF1, ZNF207, CHMP4B, TRMT6, DCTN2, XAB2, UBE2C, SMC4, ICMT, RANGAP1, SLC30A9, SF3B4, COPS8, NMD3, MRPL38, RTCB, ANAPC4, RCC1,
FCHO2, RNASEH2A, TPR, RFC5, VPS53, RACGAP1, POLR2I, TTC4, NUTF2, KANSL1, TUBB, UROD, LAS1L, CCNA2, YARS1, POLR1B, NCAPH2, SLC31A1, RIOK2, PSMD6, DIS3, NRBP1, DSCR4, UQCRC1, FZR1,
COPB2, LSM2, ACTR8, FASTKD5, FTSJ3, RTF2, RPS3, MRPL4, COX5A, POLR1A, HCCS, DDX11, PSMD11, MRPL11, CTNNBL1, GNL3, RFC4, URB2, CENPC, DLD, GINS2, DUT, DNAJC11, UBIAD1, POLR3B,
EFTUD2, ATP2A2, TUBE1, MRPS25, MAK16, RBX1, RPS23, SHOC2, RHEB, MAPKAP1, UTP11, KCTD10, SNW1, PPP2R1A, LTO1, UBE2M, RPLP0, NDUFS5, NDUFAF3, COPA, VPS16, COG3, PFDN2, RPIA, TRUB2,
DYNC1H1, TUBGCP6, RPL36AL, RINT1, RPL35A, VPS54, PRPF4, DSCC1, SUPV3L1, KDSR, ACTL6A, WARS2, GAPDH, GINS3, STK11, PAK2, MAPK1, NEDD8, SDAD1, ABCB7, COMMD3, GEMIN8, TOP1, FARSB, ARCN1,
PSMA6, KRTAP4-11, SNAPC4, SNAP23, XRN1, LTV1, BORCS8, CHD4, NUP155, JUN, NDUFS8, CDC23, IGBP1, ABT1, CCT4, STN1, EIF2B5, URB1, ZFP36L1, SNRPF, FDXR, POLR1G, RPL28, ING3, MRPS18B,
SUPT16H, PTGES3, WDR7, COPZ1, EIF5B, EFR3A, SLC25A37, WDR82, FDX2, BUD31, TRAPPC1, ANAPC2, MRPS5, VPS45, GOLT1B, SMNDC1, NUF2, SMG6, TAF1B, PDRG1, NAA20, FARSA, PHB2, SFSWAP, NSF,
CHTF8, CDC73, SPC25, SIGLEC11, CHAF1A, MCM3AP, PPP1R12A, ACSL4, NONO, SRCAP, ANAPC1, POLR2G, PCYT1A, KARS1, SRP19, UPF2, NDUFV2, ERH, ALG1, GLRX5, ECD, PDCD11, EIF2S1, TAF1C, KRR1,
SLC35B1, MFN2, ALDOA, TIMM10, MRPS18A, MCAT, MDM4, PCBP1, WWTR1, CDC37, DHX33, SF3A2, RAF1, HINFP, CSE1L, LETM1, DDX21, ACTR3, ORC4, MIS12, KIF11, PYROXD1, KANSL2, TRIAP1, RBBP5,
TPT1, RICTOR, PSMA3, SPC24, NUBP2, BYSL, RAP1B, PRKCE, POP1, RCL1, POLR2E, WDR3, ATP6V0D1, ZMAT2, NCBP1, AARS2, UBL5, MTX2, CENATAC, AASDHPPT, PRORP, PSMD3, CTDP1, RIC1, MRPL49,
KXD1, ELP4, GPN2, HAUS6, SUPT4H1, RANBP3, DONSON, PSMA5, NAA25, MAT2A, TFRC, RPS2, RPA1, SH3GL1, VPS18, IKBIP, MRGBP, EIPR1, ATP5F1C, MRPL17, MED11, RPAP2, GATAD2A, GSPT1, NOL12,
EMC3, COA6, THAP1, KANSL3, ATP5F1D, DOLK, RMP64, SS18L2, ELP2, NRAS, TXNL4B, AP2A1, NFU1, ILF2, H2BC11, SNAPC3, PSMD13, UBE3D, UBA6, RFC2, VMP1, MRPL44, KDM8, CTU1, TBC1D3F,
DAXX, PPP2R5C, TOP2A, GTF3C1, HMGCS1, IPO11, ABCE1, ZC3H8, GTF2E1, MSL2, PSMA2, ALG11, SLU7, WDR48, MRPS12, CHMP6, WDR73, EIF3H, MRPL10, MRE11, C19orf53, POLA2, POP5, XRCC5, TOMM22,
POLR2D, OGT, ISCU, RPF2, METTL17, PRP4K, MRPL35, XRN2, SNRNP200, TRMT61A, ATP6AP1, ARMH3, COPE, CDK9, GET1, TIMM23, LCE2A, TPRKB, PRPF18, KIF18A, PSMG1, RPN1, RRP9, MED22, SMG8,
NDUFAF1, PDCL3, SRSF7, UTP4, ANKRD11, NACA, E2F3, ZNF429, AFG2B, NUP85, INO80B, COX10, CDC6, RAD1, SCAP, TIMM29, PPP1R10, NLE1, GMPS, CDC20, GTF2H3, MECR, DNAJA3, QARS1, HAUS7,
HNRNPH1, IDH3A, RAB10, ZBTB35, ZEB1, GART, RPS18, CSNK1A1, WASHC4, PMM2, MRPS21, DEXI, VIRMA, CRCT1, RRP1, EIF2B3, EMC1, GRPEL1, TRAPPC5, WEE1, NSMCE2, NAPA, ARHGAP11B, YTHDF2, GLMN,
PSMG3, LYRM4, THOC3, RPS21, MBTPS1, MYH9, DHX36, MRPS33, ADIPOR1, NOP58, CLNS1A, H2BC3, HEATR1, CFL1, POLG2, TCP1, PCNA, ARHGAP27, TBCE, ISG20L2, MIOS, ATP1A1, RAD17, BCCIP, POLR1F,
GTF2E2, SSU72, PNN, COX11, ZNF148, RPS24, H2AC15, SNRNP40, COX7B, RPL4, INTS2, PSME3, UBA1, NDUFAF7, BORCS5, TTC27, PCF11, SFPQ, INTS4, SGO1, NOP2, NUP93, EIF4A1, ATP6AP2, DDOST,
RPUSD4, MNAT1, PDCD7, MTBP, POLR1C, MRM2, PMPCB, SMC3, BLOC1S1, MAD2L2, ELAC2, WBP1, CERS2, DCTN6, TIMMDC1, RNF20, RSL1D1, EXOSC3, PKN2, GEMIN6, TEX10, MRPS28, RPP30, MTG1, EIF3D,
U2AF2, MRPL27, FDPS, BORCS7, SERBP1, NDUFA9, FNTA, RAB1B, NDUFAF8, GEMIN2, CTDNEP1, RPL31, EIF2S2, FOSL1, PTCD3, SPRING1, POLR2F, ATP5MF-PTCD1, MED4, BMS1, VPS26A, TOMM40, EIF2B1, EEFSEC, SMG5,
TIMM22, NCKAP1, RRN3, CLCC1, GABPA, PDSS2, VEZT, CYCS, TSC2, NAPG, PSMA1, CNOT9, YEATS4, NUBP1, PSMD4, RBSN, RNASEH2B, PDSS1, UPK3BL1, LSG1, MT1B, SASS6, MRPL55, PUS3, AIRIM,
DAP3, VMA12, BOP1, CIRSR, RPL22L1, TAF1D, VPS33A, DLST, ORC3, CIAO3, WDR26, HIRA, RBM39, MED31, RPS29, NDUFAB1, H2BC4, STXBP3, BLTP2, MRPL9, CHMP7, CEP192, RAPGEF1, MRPS7, PRPF40A,
GEMIN7, GNL1, ERAL1, FEN1, DCTN4, C10orf88, RGP1, MSI2, DDX28, C2orf76, MAEA, KRTAP21-1, H2BC7, RTF1, TAF1A, MCRS1, NUDC, PHTF2, ACTB, ARPC2, CDK7, ORC6, TEFM, JTB, CRKL,
LIPT1, MDM2, KIF2A, ZCRB1, RPL3, TSG101, ATP6V0B, MRPS6, CHAF1B, YAE1, EXOSC6, CT55, POLR3K, EARS2, TSEN54, AP3S1, CNOT2, MRPS23, GET3, SNF8, CENPE, FOXRED1, COX20, NPLOC4, PPP2R2A,
NSMCE1, MRPL20, IARS2, GNL2, RPL36A, SEPHS1, GET4, LIG1, NOB1, NCAPD2, NDOR1, LSM5, CDC26, PSMC5, UQCRC2, HSPD1, EXOSC1, ANAPC5, DDX52, TAF8, EIF2B4, CCS, SENP6, RPS6KA3, CDK2AP1,
INTS15, TANGO6, MPHOSPH10, NPM1, DTYMK, NOC2L, DLG1, SF3A3, CARS1, RUMY4, ACSL3, AQR, NCAPG, CHD1, TRMT5, DDX10, RFC3, H2AC17, PES1, SLC25A5, EXOC7, SPCS2, TRMT10C, XRCC2, SRSF3,
TBCA, PAFAH1B1, THOC7, SNRPB2, RIOK1, CDC7, ITGAV, EIF3E, LAGE3, DPH5, RAD51D, GTF3C3, UTP18, NOL7, KALRN, CMTR1, DDX6, ATP6V1E1, NDUFB5, INTS7, TAMM41, KCMF1, PFN1, POLD3, ARL8B,
GARS1, NDUFC2, MTPAP, NDUFAF5, TFDP1, NOP14, ATP5PF, ADRM1, AHCY, GFM1, SLC39A9, MYBBP1A, LMNA, FBXO5, EPN1, TRAPPC6B, LIN52, C3orf38, ACTG1, KLF10, NOL10, NEDD1, GID8, MRPS26, RAPH1,
DDX41, HUS1, RPS12, EIF4E, TNPO3, C1QBP, PISD, LIN28B, ARMC5, DPF2, CENPN, NDUFV1, SETD1A, ZBTB17, AP3M1, GOLGA6A, DIMT1, SURF6, ZNG1A, DDX18, ATPAF2, IGF1R, RPF1, CHEK1, ZFC3H1,
KIN, MRPL13, MEPCE, RNASEH2C, EIF1, DHX9, SSB, NSA2, ZFAND5, NDUFB11, MED29, UTP25, WDR1, ZSWIM7, USPL1, PPM1G, CEP97, MCM6, ZWILCH, STRAP, NDUFS1, METTL14, PHF5A, BRIX1, MCTS1,
COMMD8, POP7, MED6, ACTR2, ROMO1, PET117, COQ3, MRPL39, TARS1, PREB, ILK, SBNO1, CD33, SF3B3, ALG14, SPRTN, NGDN, IMP4, CCDC137, PPIL4, ZZZ3, BACC1, PPM1D, H2AC20, BUD13,
CDK6, NFYC, DCTN5, VBP1, RAD50, BTBD3, RNPS1, TRA2B, IMPDH2, DEFB125, NKAP, UBB, PPP2R3C, XPO5, DEFB129, RSU1, MRPS24, PIGW, SON, TRAPPC8, TRAPPC4, SLC20A1, RPS4X, SEC63, ATR,
PINX1, SMC2, MRPS14, ISY1, UPF1, CNBP, ATP5MG, IPO7, LARS1, CARS2, METTL16, MRPS16, COPS6, EIF3CL, RAB5C, EXOSC9, METTL1, ATP5PB, ZBTB11, PPP1R7, RARS2, VCL, MRPL18, MAL, LIAS,
MCMBP, SLC25A3, TAF3, COX15, CIAO1, GAR1, TERF1, CDC5L, DCLRE1B, OGA, COX6C, MRPS22, RPL35, DOCK7, RPS27L, GATC, DYNLL1, EMC2, UBE2H, PTH2, ZDHHC7, WDR81, RPS5, USP37, EXOSC8,
SNAPC5, SREK1, TTK, LSM14A, GMEB1, GEMIN4, RPL6, SLC25A1, EIF4G1, WDR36, OGDH, MPRIP, PTPA, SRP54, GNAQ, CNOT4, RPL30, ESPL1, KIF14, QRICH1, ARL1, COIL, SRSF6, TRIP13, CKLF,
NUFIP1, TXN, DBR1, PPME1, MED14, ANKLE2, NOP10, TUBA1C, MRPL37, H2AC18, RRP15, ZRSR2, PKM, PRPF3, RRM2, UTP15, SNRPB, MIA2, DDX49, SPRR1B, SPRR2G, SAFB, TMEM242, RCE1, CCT7,
SLIRP, DPY30, CALM2, UBE2L3, RPL24, GATB, INTS3, TIPIN, EXOSC4, TOMM20, KPNB1, AGAP6, EIF5AL1, HSD17B12, TM9SF2, PNKP, RPS14, DCTN3, H2AZ1, ARHGEF12, TNPO1, VPS51, VARS2, DCPS, H2BC13,
CDT1, BIRC6, METAP2, NUP214, HMGN4, BPTF, GCN1, NAA15, KIF4A, KRTAP5-10, STIL, CCZ1B, RPL7, TXNDC8, DGCR8, TPX2, XRCC6, TMEM183A, UQCRFS1, GTF2B, ASH2L, GNL3L, RPTOR, ZNF559, TUBGCP3,
RGPD6, WARS1, ATP6V1H, TTC1, DICER1, COX17, CCT6A, ATP6V1G1, PPP1R11, MRPS30, CHCHD3, CDC42, CDCA8, RPS15, RHOA, RNF103-CHMP3, RPRD1B, USP26, LIN9, ELP5, LCE5A, CWC22, DPH3, RBM18, COPS4,
COQ5, TIMM9, DHX8, HGS, DNAJC8, DNM1L, SOFU1, PLRG1, KRTAP4-7, SRF, S100A14, WDR46, GNB1, FERMT2, NDUFA1, ARPP19, PLK2, AHCYL1, MRPL46, BAZ1B, CENPK, ENHO, NSUN4, SRP72, LIMS3,
GLRX3, ALG8, H2AX, ANKRD36, SEPSECS, RRP36, PRPF6, ZNF124, EIF3G, COA5, CCT2, NDUFB3, NELFA, RBM42, TIMELESS, SF3B1, CNOT7, USP42, AAMP, XPO1, POLR1D, CENPA, JPT1, RNMT, UBR4,
SEC61G, PFDN1, SETD2, COASY, MRPL40, MRPL2, EBNA1BP2, COG7, AK1, PUM3, ASAP1, TFAM, WDR24, HSPA14, RPL26, HUWE1, ATXN10, PIK3C2A, NOC3L, FRMPD1, ACAD9, ZNF574, MALL, PRR13, ORC5,
SAP130, MMS19, EXOC2, TSEN15, RPL5, GBF1, TTI1, ATP5PD, EIF6, RPL38, RAD9A, FIP1L1, MCM10, NARS2, WWP2, ZNF335, YY1, STEAP3, VPS72, FXN, KIF2C, BCLAF1, FAM120A, MIX23, NDUFB9,
PTAR1, RPSA, COX16, FCGR1BP, PWP1, FCF1, GFER, PHAX, MRPS27, RPLP2, AKIRIN2, EXOSC7, PTK2, HAUS3, THOC5, PTMA, CDC123, WDR91, USP32, WDR44, RAB1A, MRPS10, ESS2, NUS1, MRPL16,
ACAP2, VPS35L, SLC9B1, TRAM1L1, SGO2, CALML6, CMTM1, DYNLRB1, ELL, PPAT, ITGB5, CACTIN, RPS10, TOX4, SNIP1, MASTL, SLC39A10, LAMTOR4, SYVN1, PCYT2, ANAPC11, MRPL58, GAK, WNK3, POLR2B,
DDX27, GNA12, LCE1A, DHX15, POLE2, MED18, RPL23A, ADAT2, MTHFD1, UBE2B, POLR1H, EPS8, UBE2D4, SLC10A7, H3C13, U2SURP, PPP1CB, RPE, EIF3C, ARHGAP11A, PRAMEF6, KRTAP10-3, AFG3L2, ALG1L1P, CTC1,
MBOAT1, MRPL22, RBM19, ESCO2, RAD21, ZNF571, POLR1E, INTS1, NRDE2, LARP6, DDX42, RPL37A, THAP12, MRPL3, SF3A1, FGFR1OP2, NDUFA8, THOC2, MUC20, MAP3K7, TM2D2, DDX46, COG8, AP3D1, ELK3,
ISCA1, IPO13, CCDC59, BOLA3, ZNHIT3, IPO5, HBS1L, PTMS, ALG6, NFIC, TSLIG3B, MZT1, CTR9, GJA1, ZNF780A, SLC9A7, BPNT2, CS, TRAPPC2, ATRIP, FSAF1, CXXC1, YBX1, SCP2, LCE2C,
PRC1, MRPS11, RPL10, FANCI, PSG11

Screen: Cell-essential genes in HT-1080
Depleted genes were identified at a cutoff of FDR 20% (FDR < 0.2).
Cells: HT-1080 (Fibrosarcoma Cell Line)
Setup: Timecourse, 25 Days
Phenotype: cell proliferation
